GSE213588 10 V 12 TRAMETINIB HUMAN
Homo sapiens, Enrichr library RummaGEO DrugPerturbations 2025

Study: GSE213588
Set type: genes differentially expressed after treatment with a drug or compound
Resource: https://rummageo.com/

Up-regulated or higher (760):
ATG13 ODF2L JAG1 UFM1 STIM1 HBP1 LHFPL6 PIK3C3 MARCKS OSMR MTCL1 RARS2 FBXO41 ATP9B TPCN1 RPL12 STARD13 DNAJC25 EXT2 SF3B1 DPP7 MYO19 PITRM1 SLC22A15 VPS51
OTUD7A SUPT20H MRRF GHDC SDF4 USP6NL TYSND1 KLHL21 SERPINE2 RPSA DYM ANKRD10 PMS2 YY1AP1 WDR11 EIF2A DAB2 CEP83 UBXN2B CYB5R4 PRPF38B TIMMDC1 PARP6 SKIL CCDC93
HRAS MIF4GD SAAL1 RCN1 RETREG3 TBC1D19 NPEPPS SNAPC2 PANK2 ECM1 PIGG TWF2 NOP53 NAA16 QRFP DDX54 SHISA5 MED10 CEBPB PRKG1 AFG2B FTSJ3 PDE4B GATA6 AHCYL1
ITGA5 TACR1 LLGL2 NBPF11 SH3YL1 RPAP1 CHMP1B ZSCAN23 MRPS2 GPATCH8 INTU PRKD1 IFT81 SNX9 FYN TRPV4 INTS4 CWC25 REXO5 SEL1L3 SDF2L1 CLCN6 ELOF1 TBL2 RASD2
CEP63 POMZP3 DCBLD2 UBE3B SLC35C1 ALDH3B1 METTL23 REXO4 SLC9D1 WBP2 ADCY6 PTPRH ZNF333 AP5B1 STC2 PLBD2 STX17 WASHC2C PTPRE CAMSAP1 WDR55 CELF2 ANKLE2 WHAMM SLC25A19
CTSZ NEK3 SEMA3C PEX7 VEZF1 SRSF2 TSC22D1 HNRNPH3 PERP SYNGR2 RETREG1 AHRR NCOR2 ZNF317 TMBIM1 TGFBI HIF1A PPARGC1A GPR108 ZFAND2A LRCH1 CTSK DDX19B MYCBP2 SMPDL3A
CUL9 CPEB2 CHPT1 STK16 PFKFB4 IVNS1ABP UNK SRSF4 ANKRD13A ENO3 UHRF2 CD44 ENTHD1 TBC1D3L RHOB MRPL23 RPL19 MARK2 DUSP4 METTL25B NPHP3 FOSL2 ERP29 DPH5 ERCC5
AATF CRELD1 DDX39A CASKIN2 APPBP2 ARHGAP10 UVRAG HAUS2 EZR SGMS1 CTSD CS EAPP FERMT2 DNAJC14 PTBP2 PPP1R15A GPAT3 RIC8A LONRF3 HDAC11 ERMARD CDK5RAP2 GDI2 AP4E1
COMMD3-BMI1 CCDC6 PABPC4 XPOT TEX10 ANKMY2 OSBPL10 ANGPTL2 ZNF197 GAB2 CTDP1 MRM1 SLC25A24 KLHDC4 ETHE1 MYO1E OLFML2A CRMP1 ZNF277 PLOD1 MINDY3 GTF2H1 INVS HSD3B7 DHDDS
FAN1 GPHN ZNF335 ZSWIM4 LATS2 SH3BGRL3 PTPN12 SOCS2 CTNND2 SYNC CDV3 PHLDB2 ACD NT5C2 RUFY2 FBXL20 HSPB8 RITA1 ZFR WIPI1 KIF21A TAF4B SIPA1 EGR3 TYW1B
LZTS1 HSPA5 PITPNM1 VAPA NUMA1 THOC5 UGGT2 MMS19 GMPR2 NEMF LGALS3BP KLF3 BAG1 KCTD2 FUCA2 PRKAB1 KLF2 PDCD11 TRAPPC8 VIM PCLO ERBB2 USP8 ITGA3 MANBA
USP36 ANKS3 PMEPA1 HERC4 HECA TBX19 RTCA SPECC1 BRD4 PCNX2 EDIL3 WDR81 FLOT1 NCOA4 CRAMP1 TMED3 DHX37 SMOX SFT2D2 RHBDD3 ABCC1 NUDT9 PEX16 CACNB1 FOSL1
DMTN CRIP2 SLC1A4 ACER3 TARS1 HRNR NARS2 LRIG2 VDR CDR2L RCBTB1 RHOC DRAP1 NPIPB3 HNRNPL POLGARF SETDB2 EIF1 TOR1B ARIH2 CLTCL1 IVD PRPF3 CEP95 ACTG1
PARVA TCF12 TDRD3 PLXNA3 RSRC2 CDKN2A SRGAP2B PTGR2 TTC17 NGFR AMZ1 EN2 GORASP1 RBM5 SACK1G FBH1 TMEM167B SRSF3 CABIN1 PNPLA6 S100A13 MAPKBP1 PTPRS ZNF888 STYXL1
WDR62 BSG BTG1 SATB2 PLOD3 TBC1D3D TRPM4 TSC22D3 TTC7A COG1 RMC1 FKBP15 SLC39A10 FNBP4 ZNF213 RAD51D FBXO32 MAGEA3 INPP5K ZNF326 CYP2R1 UPP1 CSGALNACT2 ZNF383 YDJC
SART1 KCTD10 MAPKAPK3 DSG2 MDGA1 SLC39A6 SLC3A2 CLIP1 MAN2A2 SEC61A2 VWA1 LY6K IFRD2 PCNX3 IFRD1 ACTN2 MYDGF HECW1 PYGB PRDM4 WASHC2A ARFGAP2 C11orf68 ITPRIP ISG20
JMJD6 YWHAH TMEM62 SURF1 SIK3 IRS1 SDF2 SEC63 ABCB5 MAP3K5 IQCE AGO4 RNF123 RASSF1 MAP4K5 UBXN1 NRP1 CAVIN3 SORBS3 KDSR CELSR3 SRP68 CTSB COG3 SLC36A4
MFSD11 LRP10 NPC1 EVC2 STBD1 RGPD8 PDE10A TTC38 PLEKHO1 KIAA2013 DKK1 USP25 PRKAR1A SERPINB8 ERP44 LPCAT2 KRTAP11-1 SEC14L2 ACAA1 AKAP8 PPP2R5A NT5C ZCCHC2 ZSWIM8 HTATIP2
RBM6 ST6GALNAC6 NAGLU NHSL1 STX1A LETMD1 RAB33A PNMA1 CRTC3 H3-3B CCDC85B LTBR OPTN OCA2 MAP3K11 PHRF1 LARP4B HPS5 CNPY3 TAF1D CBARP NR1H2 CCNB1IP1 ARAP2 RBM3
TEX2 GMNN MAPK4 SMARCD2 NBPF8 GTF3C3 LRRC37A2 SARS1 UIMC1 UCN2 THAP12 MTHFD1L KCTD18 SMG7 DALRD3 MICU2 XYLB ZNF521 ZDHHC5 CPT1A UBALD2 HOXC10 CD68 PITPNM2 CCN3
DDX52 KLF6 NBPF10 SLC15A4 TRPM7 AKIP1 CDKN1C TPPP MGAT5B CDH19 NKD1 PYGL ZNF24 ERN1 TRAF3IP2 KCNIP3 BCL7A FRMD8 RIOK3 TAGLN2 ZBTB38 L1CAM RHBDD2 TMEM260 RNF10
CEBPD FYB1 EIF4A2 ANTXR2 PPP1R9B MTRF1L GABRB3 PITPNC1 NAP1L1 PLA2G4A CDKN2B PPME1 TGFB2 CD55 TPM4 SPCS2 KDM4C MSANTD3 PAAF1 RNF149 HPS3 VAT1 EIF2B2 PKN1 EMP1
DNAJB2 CA14 FSTL3 B2M COX19 LUC7L FLOT2 ORAI3 DEPDC7 TBC1D2 PAN3 SP100 MLLT10 ELP2 DDX42 SP140L TLE4 ATF4 NPTX2 CARS2 POLR1D TEP1 NBPF3 CCDC50 SALL1
RNF144B USP35 SCO2 EIF3D SPHK1 RUNX1 SLC6A15 LEMD2 ARHGAP23 MMP12 UBTF MVP HELQ DENND5A FLRT2 AGPS ICE2 WDR83 SERINC1 UPF2 SFTPA2 KYNU GRB2 PLAUR FOXF2
ATG2A WNT9A ADGRE5 PDK4 FBXW8 GRN RHOG FZD7 CXorf38 AXL MYL12B EIF5 PRPF39 ARMC7 KLF4 BRD2 SLC12A4 EMC9 MMAB NOP14 PPP4R1 TARS3 CAVIN1 QARS1 ABCC4
SMPD1 MAPKAPK5 KDM3A ITM2B PFKFB3 TRMT61A GPRC5A MDGA2 PIGO ACP2 ZNF205 EYA4 NPC2 EVA1C GNPAT PLEKHM1 FSD1L GABARAPL1 ABCA5 ZSCAN12 TOM1 PARP8 TGFB1I1 ODR4 SPPL2A
GALNT2 NEDD4L LYPD1 PTPN21 MST1R PHLDA1 RPL23 ADGRG6 ATP10A DEPDC5 CHFR LRIG3 NR4A2 PARP3 SDSL ILKAP METTL2A FURIN EDEM2 CHMP6 REPS1 HLA-E USP15 PM20D1 AK8
THBD POPDC3 EIF3F FAM149B1 ATXN2 VPS8 GTF3A MOCOS MTAP UEVLD SNRNP48 SGPL1 ARAP3 ITGB1BP1 SNX14 FGFRL1 TBC1D15 ZMYM5 RAB6A MYG1 PLPP4 KMT2B INO80 KIF16B CHKA
TM4SF1 NANOS3 RNF169 CLHC1 NIBAN2 BICC1 MELTF USP19 DLG5 POLD3 ASAP3 YTHDC1 FAM53B TBC1D32 AFTPH ZNF71 HLA-A CCDC136 SLC7A4 LRRC37B YIPF3 MERTK GADD45B GUSB CDH2
NPIPB5 WASHC4 KLF13 TMX3 ZFP41 FBXL4 FIG4 DTNA CITED2 ST6GALNAC2 MATK SMARCD1 TNFRSF12A FBXW5 SPATA13 KIF3C RABGGTB TXNRD1 N4BP3 UNC13D AKIRIN2 CREM UGT8 LMNB2 NLE1
MAP3K3 RPS6KA2 PDCD6IP EHD2 AIFM2 TMEM222 DAGLB PATL1 EIF3M IKBKB

Down-regulated or lower (856):
ABI2, ABR, ACOT7, ACP5, ACSL1, ACTA2, ACTR1A, ACTR3, ADAM23, ADARB1, ADAT1, ADGRB2, ADGRL1, ADI1, ADIPOR2, AEBP1, AFAP1L1, AGPAT3, AHCY, AIFM1, AK2, AKIRIN1, AKR1A1, ALDH18A1, ALDH1A1,
ALDH1A3, ALDH1B1, ALDH4A1, AMOT, ANGPT2, ANKRD40, ANKRD44, ANKRD46, ANP32A, AP2M1, AP3M2, APLP1, APOBEC3C, APRT, ARHGAP39, ARL10, ARMH4, ARRB1, ASAH1, ASF1B, ASMTL, ASPH, ASPNAT, ASRGL1, ATAD2,
ATN1, ATP1B3, ATP5IF1, ATP5MC3, ATP6V1B2, ATP7A, ATXN10, AURKAIP1, B4GALT5, B4GAT1, BAAT, BAHCC1, BCAN, BCCIP, BCL2L1, BEX3, BHLHE40, BRI3BP, BRMS1L, BTG3, BTN3A1, BTN3A2, C11orf24, C1orf122, C1orf21,
C1QBP, C21orf91, C2CD2, C3orf38, C5orf15, CABLES2, CACNA1H, CACYBP, CALM1, CALM3, CAPZB, CARNMT1, CASP3, CBR3, CBX1, CBX6, CCDC86, CCNA2, CCNB1, CCNE2, CCNG1, CCNI, CCSAP, CCT6A, CCT8,
CD74, CD99, CDC20, CDC23, CDC45, CDC6, CDH15, CDIP1, CDK4, CDKN2C, CDPF1, CEACAM1, CEP55, CEP78, CERK, CERT1, CFAP97, CHCHD2, CHCHD3, CHCHD6, CHEK1, CHMP2B, CHSY1, CLEC11A, CLINT1,
CLNS1A, CLU, CMPK1, CNN3, CNOT7, CNTNAP1, CNTNAP3C, COL15A1, COL22A1, COL6A2, COMMD7, COMT, COPS7A, COPZ2, CORO1B, COTL1, COX11, COX5A, CPM, CPNE1, CPOX, CRABP1, CREBL2, CRTAP, CRYAB,
CRYL1, CSPG4, CST1, CTDSPL, CTHRC1, CTNNBIP1, CTPS1, CTSF, CTSO, CTSV, CXXC5, CYB5B, CYCS, CYP51A1, DACT1, DBI, DCT, DCTPP1, DCXR, DDIT4, DDX18, DDX19A, DDX3Y, DDX47, DEGS1,
DEK, DERA, DESI2, DGCR6L, DHCR24, DHCR7, DHFR, DHRS3, DHRSX, DIRAS1, DLL3, DNAJA1, DNAJA4, DNM1L, DONSON, DPP3, DSN1, DTL, DTWD2, DTYMK, DUSP15, DYNLL1, DYNLL2, DYNLRB1, E2F1,
E2F3, E2F7, ECH1, ECHS1, ECI2, EDNRB, EEIG2, EFR3A, EFR3B, EGLN1, EHD3, EI24, EIF1AX, EIF2S2, EIF4E2, EIF4H, EIF5AL1, ELOC, ELOVL5, ENC1, ENY2, EPB41, EPB41L1, EPDR1, EPHA2,
EPHB4, EPHX1, EPHX2, EPN1, EPS8, ERGIC1, ERGIC2, ERI3, ESCO2, ESRP1, ETF1, ETFA, ETNK1, ETNK2, ETV4, ETV5, EVA1A, F11R, F2R, FABP5, FAM178B, FAM53C, FAM89A, FAM91A1, FANCD2,
FANCL, FAR2, FARP1, FBLN1, FBLN2, FBXO17, FBXO22, FBXO45, FBXW11, FDFT1, FDPS, FGFR1OP2, FIGNL1, FITM2, FKBP10, FKBP4, FNIP1, FOXM1, FSTL1, FZD6, G3BP1, G3BP2, GADD45A, GAL3ST4, GALM,
GAMT, GATAD2A, GCNT2, GCSH, GDF15, GFPT1, GGH, GHITM, GINS2, GINS4, GIPC3, GJB1, GLB1L, GLCE, GLI2, GM2A, GMNN, GMPR, GNAS, GNAZ, GNB1L, GNG12, GNPDA1, GPAA1, GPC3,
GPC4, GPM6B, GPR143, GPX4, GPX7, GRAMD4, GRK5, GSN, GTSE1, GYPC, H1-0, H2AJ, H2AX, H2AZ1, H2BC12, HADH, HDGFL2, HEXB, HEY1, HGH1, HMGB1, HMGCR, HMGCS1, HMGN2, HNRNPA0,
HNRNPA3, HNRNPAB, HNRNPK, HOMER2, HOXB6, HOXB7, HOXB8, HPGD, HS2ST1, HSD17B14, HSF1, HSPA13, HSPA2, HSPA9, HTRA1, ICOSLG, ID1, ID2, ID3, IDH1, IDH2, IDH3A, IDI1, IER5, IFI16,
IGFBP3, IGFBP4, IGSF8, ILF2, ILRUN, INPP5A, IP6K3, IRF4, ITGA9, ITPK1, ITPKB, JAM3, JPT2, KANK1, KCTD20, KDELR3, KHSRP, KIAA0513, KIAA1755, KIF20B, KIF26A, KIFC1, KLHL15, KLHL42, LAPTM4B,
LDLR, LGALS3, LHFPL2, LIMK2, LMBR1, LMNB1, LMNB2, LOC112694756, LOXL2, LOXL3, LOXL4, LPCAT1, LRATD2, LRP12, LRP3, LRP5, LRP8, LRPAP1, LSAMP, LSM3, LYPLA1, LYRM7, LYSMD4, M6PR, MACIR,
MACROD1, MACROH2A1, MAGED1, MAGOHB, MAP1LC3A, MAP7D2, MAPRE1, MARCKSL1, MARS1, MAT2B, MATN2, MCCC2, MCF2L, MCM3, MCM4, MCM6, MCM7, MDFI, MDH1, MDM2, MEA1, MED21, MEF2A, METRN, METTL9,
MFAP3, MFGE8, MGMT, MIA, MICOS10-NBL1, MIMS2, MKRN2, MLANA, MLF2, MLST8, MMP15, MOSPD2, MOXD1, MPG, MPP2, MPRIP, MPZ, MRPL11, MRPL12, MRPL15, MRPL19, MRPL37, MRPL51, MSH6, MSMO1,
MYBL1, MYBL2, MYL9, MYO1B, MYO1D, NANS, NCAPG2, NCK2, NCOA3, NDE1, NDUFA13, NDUFA2, NDUFB9, NDUFV1, NDUFV3, NEMP1, NFKBIE, NFYA, NIPAL2, NME4, NOP2, NPEPL1, NPTXR, NQO1, NRG3,
NUCKS1, NUDC, NUDT21, NUDT4, NUF2, NUP210, NUSAP1, NUTF2, OBSL1, OPA3, OPLAH, OPRD1, ORC6, OSBPL9, OSTM1, P2RX7, P3H3, PACS1, PAFAH1B3, PAICS, PAK4, PALS2, PAQR8, PARK7, PARP1,
PARVB, PBK, PCBP1, PCCB, PCDHGC3, PCLAF, PCNA, PCYT2, PDE3B, PELI3, PELO, PEPD, PEX11B, PFDN1, PGAM4, PGM1, PGM2, PGRMC1, PHAX, PHB1, PHB2, PHF20, PHGDH, PHLDA3, PHTF2,
PI15, PI4KB, PIEZO1, PIK3R3, PINX1, PIR, PKNOX2, PLAT, PLCB4, PLEKHO2, PLK2, PLOD2, PLTP, PNMA8A, POGLUT2, POGLUT3, POLD1, POLH, POLR2K, POLR3G, POLR3H, POLR3K, POMGNT1, PPDPF, PPFIBP1,
PPIL1, PPIP5K2, PPM1F, PPM1K, PPP1CA, PPP2CA, PPP2R1A, PPP2R3B, PRAG1, PRDM7, PRDX1, PRDX3, PRDX5, PRELID1, PRG2, PRIMA1, PRKAR1B, PRMT2, PRNP, PROC, PRPF19, PRPF38A, PRPS1L1, PRR11, PRRC1,
PRSS21, PRSS23, PRXL2A, PSIP1, PSKH1, PSMA4, PSMA7, PSMB2, PSMB4, PSMD10, PSMD14, PSMD2, PSME3, PSMG1, PTDSS1, PTGES3, PTK7, PTPN1, PTPRJ, PTPRU, PTTG1, PTTG1IP, PUF60, PURA, PXMP2,
PXMP4, PYCARD, PYCR1, PYCR3, RAB11A, RAB11FIP3, RAB15, RAB1B, RAB38, RAB5C, RAB5IF, RAD21, RAD51AP1, RAD54L, RADIL, RAI1, RALY, RANBP1, RAP1GAP, RARS1, RASSF3, RBBP4, RBBP7, RBM12, RBM8A,
RCAN1, RCAN2, RCC2, RGS1, RGS12, RGS20, RHNO1, RHOQ, RIPK4, RMI1, RNASEH2A, RNF145, ROMO1, RPL26L1, RPS6KB2, RRM2, RRM2B, RRP1B, RWDD4, RXRG, S100A1, S100B, SACK1D, SAMD4A, SAMM50,
SAPCD2, SCAMP4, SCARF2, SCD, SCFD2, SCGB1D1, SCIN, SCML4, SCUBE2, SDC4, SDCBP, SDHC, SEC13, SEC22B, SEC61A1, SELENOT, SENP3, SEPTIN11, SEPTIN2, SEPTIN6, SEPTIN8, SERBP1, SESN3, SFXN1, SGK3,
SH3BGRL, SH3GL1, SHC1, SHCBP1, SHROOM1, SIGMAR1, SIL1, SIRPA, SLAMF7, SLC12A7, SLC16A4, SLC22A17, SLC24A5, SLC25A17, SLC25A4, SLC25A5, SLC25A6, SLC27A3, SLC29A2, SLC2A10, SLC30A1, SLC35A4, SLC35E1, SLC7A8, SMARCA1,
SMOX, SND1, SNN, SNTB1, SNX1, SNX10, SNX18, SOAT2, SORCS1, SPC24, SPC25, SPDL1, SPON2, SPRTN, SPRY4, SPSB1, SQLE, SRD5A3, SREBF2, SRFBP1, SRP9, SRPK1, SRPRA, SSR1, SSR3,
ST20-MTHFS, ST3GAL2, ST6GAL1, ST8SIA1, STAG3, STARD7, STK32A, STK38, STK40, STMN1, STOM, STRADB, STX6, STX7, STXBP6, SUMO2, SYAP1, SYNGR1, SYTL2, TAFA5, TANGO2, TBCD, TC2N, TCEAL6, TCF19,
TCF25, TECR, TERF2IP, TES, TEX15, TFAP2C, TFDP1, TGFBR1, TGIF2, TGM2, THEM4, TIMM50, TK1, TMCC2, TMED7, TMEM106C, TMEM109, TMEM164, TMEM167A, TMEM229B, TMEM263, TMEM67, TMEM98, TMPO, TMPRSS4,
TMTC1, TOM1L2, TOR1AIP1, TP53, TP53INP1, TP53RK, TRAPPC10, TRAPPC9, TRIB1, TRMT112, TRO, TROAP, TRPC4AP, TRPV2, TSNAX, TSPAN10, TSPAN14, TSPAN3, TSPAN9, TSPYL5, TTF2, TTI1, TTLL4, TTPAL, TUB,
TUBA1B, TUBB, TUBB2A, TUBB4A, TUFM, TXLNA, TXNDC5, TYMS, TYW2, U2AF1, UBE2D2, UBE2K, UBE2S, UBE2V1, UHRF1, ULK2, UQCRFS1, URM1, UROD, USP1, USP18, USP51, UTP23, VAMP5, VANGL2,
VDAC1, VPS26C, WBP11, WDFY1, WDR76, WLS, WWTR1, XPC, XTBD1, YBEY, YBX3, YIF1A, YWHAB, YWHAQ, YWHAZ, ZCCHC24, ZFAND5, ZFP36L1, ZHX3, ZMAT3, ZMYM3, ZNF281, ZNF362, ZNF367, ZNF518B,
ZNF595, ZNF689, ZNF703, ZNF714, ZNF827, ZWILCH
